Silenced gene: MTMR9
Species: Homo sapiens
Database: CM4AI KOLF21J CRISPRi Gene Perturbation Atlas, Harmonizome

Up-regulated genes (225):
LAMB4, SLC7A9, WDR89, F2RL2, ALDH8A1, OTUD6A, SLC22A7, XCR1, SPNS3, FAM81B, SHE, OR13G1, TRIM9, PEAR1, SLC6A17, FGD2, NKX2-4, MYH15, ASGR1, MCHR1, CALHM3, ACSM1, TBXT, SLC45A2, SRGN,
H2BK1, PPP2R1B, IRAG2, ATIC, TBC1D19, HNF4A, ASPDH, SOWAHD, ASB12, MAB21L2, GUCY2F, SLC22A10, CHCT1, OR5P3, KLHDC7B, CIMIP2B, FOXO3B, SERPINC1, LTB, GLOD5, TEX12, CLEC12A, CCNI2, CLIC2, THOC6,
C7orf57, TREM1, GLYAT, FAM32A, C3orf22, FOXI2, SPCS1, CIMAP1D, REELD1, CHMP2B, EXOC3L1, ISLR2, SLC35F3, STRIT1, VPREB3, TMEM176B, CD6, C2CD4A, NPBWR1, TNFRSF12A, GJA3, CD79A, PGA5, TLR6, DCN,
ADAD2, PMS1, LGALS14, SHISA8, CAPN1, CAMTA1, KLK11, C1D, TEKT5, FIBIN, TEX101, AMHR2, LOC107986837, TGM6, KCNJ4, LPA, ZPLD1, PGRMC1, CLDN23, FGF4, NUDT5, FGF17, TMEM81, OR10G3, CASR,
IL22RA1, NHLRC3, POTEI, MOG, TRIM74, CASP4, CFAP107, EIF4E1B, KLHL33, LRRC71, NCK2, MORN5, AKNAD1, CD300E, OR2AT4, CXCL1, SMIM47, UGT1A8, TAS2R1, BIRC3, GPR50, NEUROG2, SCNN1B, GRM6, GYPB,
OPTC, H4C14, PDHB, CIDEA, LTB4R2, ACTL8, COPZ2, ARF1, DDX39A, ZFAND4, GARNL3, SASH3, TRIM77, LMNTD1, PIK3R6, HMGCLL1, MRPL54, EFEMP1, MICU2, HDGFL2, MILR1, PRSS36, NPR3, PDE1B, APOE,
CELF3, CES5A, UBE2U, KCNA7, AGL, TMEM238L, ABCB6, ZNF99, CCDC28B, CYP4F22, RGS8, PLIN1, ABCA8, CLRN2, POT1, DUSP18, SPDYE1, CWH43, PSMB3, TRMT2A, PPY, SLC22A6, SIX6, RPL10, SOX17,
CRYBB3, SPAG6, RASAL3, DTD2, PLAC8L1, MCHR2, ESR1, GUCY1A1, PCDHB12, DPP7, SYCP2, CATSPER3, ASGR2, OSGIN1, GJB5, CLDN1, PLA2G5, NQO2, FAM216A, SP5, FIMP1, SAMD5, OR52L1, SESN2, ODAD1,
OSR2, NLRP6, GCM2, CMPK2, TRIM50, LCN8, MZB1, OR14K1, LCN10, BOLL, GJB3, HAMP, GNA15, JSRP1, TM4SF19, MLH3, ASCL2, SLC22A25, NME6, OR56A4, RPE, IRF2BP1, KLF4, POGK, PAX5
